CPC002 HA1E 24H-vincristine sulfate-10.0
Homo sapiens, Enrichr library LINCS L1000 Chem Pert

Set type: genes differentially expressed after treatment with a drug or compound
Resource: https://clue.io/

Up-regulated or higher (106):
- ITGA2B (integrin subunit alpha 2b)
- TMEM230 (transmembrane protein 230)
- KAT6B (lysine acetyltransferase 6B)
- CDC14B (cell division cycle 14B)
- ZNF33B (zinc finger protein 33B)
- VIPAS39 (VPS33B interacting protein, apical-basolateral polarity regulator, spe-39 homolog)
- TLE4 (TLE family member 4, transcriptional corepressor)
- NTRK2 (neurotrophic receptor tyrosine kinase 2)
- DNTTIP2 (deoxynucleotidyltransferase terminal interacting protein 2)
- NUDT21 (nudix hydrolase 21)
- DTNB (dystrobrevin beta)
- AMPH (amphiphysin)
- LIMCH1 (LIM and calponin homology domains 1)
- IREB2 (iron responsive element binding protein 2)
- MAB21L1 (mab-21 like 1)
- MSX1 (msh homeobox 1)
- KATNA1 (katanin catalytic subunit A1)
- LSM14A (LSM14A mRNA processing body assembly factor)
- ELOVL6 (ELOVL fatty acid elongase 6)
- GLRX (glutaredoxin)
- PLEKHH3 (pleckstrin homology, MyTH4 and FERM domain containing H3)
- PRNP (prion protein (Kanno blood group))
- TAPBPL (TAP binding protein like)
- LMO4 (LIM domain only 4)
- WASHC3 (WASH complex subunit 3)
- CCNB2 (cyclin B2)
- TAF1A (TATA-box binding protein associated factor, RNA polymerase I subunit A)
- BAHCC1 (BAH domain and coiled-coil containing 1)
- ST8SIA2 (ST8 alpha-N-acetyl-neuraminide alpha-2,8-sialyltransferase 2)
- NRG1 (neuregulin 1)
- LRFN4 (leucine rich repeat and fibronectin type III domain containing 4)
- L1CAM (L1 cell adhesion molecule)
- MLNR (motilin receptor)
- SERPINA6 (serpin family A member 6)
- PAH (phenylalanine hydroxylase)
- HTR3A (5-hydroxytryptamine receptor 3A)
- ACD (ACD shelterin complex subunit and telomerase recruitment factor)
- STUM (stum, mechanosensory transduction mediator homolog)
- KCNF1 (potassium voltage-gated channel modifier subfamily F member 1)
- TRAPPC6A (trafficking protein particle complex subunit 6A)
- EI24 (EI24 autophagy associated transmembrane protein)
- ITPK1 (inositol-tetrakisphosphate 1-kinase)
- ENPP1 (ectonucleotide pyrophosphatase/phosphodiesterase 1)
- NPHS2 (NPHS2 stomatin family member, podocin)
- HACL2 (2-hydroxyacyl-CoA lyase 2)
- IDS (iduronate 2-sulfatase)
- OGT (O-linked N-acetylglucosamine (GlcNAc) transferase)
- UBR7 (ubiquitin protein ligase E3 component n-recognin 7)
- IL16 (interleukin 16)
- TGM1 (transglutaminase 1)
- WSB1 (WD repeat and SOCS box containing 1)
- TJAP1 (tight junction associated protein 1)
- APMAP (adipocyte plasma membrane associated protein)
- PKLR (pyruvate kinase L/R)
- TBC1D1 (TBC1 domain family member 1)
- IGHMBP2 (immunoglobulin mu DNA binding protein 2)
- TRAPPC3 (trafficking protein particle complex subunit 3)
- CCND2 (cyclin D2)
- NEMP1 (nuclear envelope integral membrane protein 1)
- MARS1 (methionyl-tRNA synthetase 1)
- SNTB2 (syntrophin beta 2)
- GAPDH (glyceraldehyde-3-phosphate dehydrogenase)
- KLHL22 (kelch like family member 22)
- PRPF18 (pre-mRNA processing factor 18)
- MTA2 (metastasis associated 1 family member 2)
- MPZL1 (myelin protein zero like 1)
- C1QA (complement C1q A chain)
- ITGB1BP1 (integrin subunit beta 1 binding protein 1)
- XK (X-linked Kx blood group antigen, Kell and VPS13A binding protein)
- HLA-DRA (major histocompatibility complex, class II, DR alpha)
- LAMB1 (laminin subunit beta 1)
- EPS8L1 (EPS8 signaling adaptor L1)
- SNX11 (sorting nexin 11)
- OPRM1 (opioid receptor mu 1)
- TMT1A (thiol methyltransferase 1A)
- ALOX5AP (arachidonate 5-lipoxygenase activating protein)
- ADRA1A (adrenoceptor alpha 1A)
- FOXN3 (forkhead box N3)
- TGM2 (transglutaminase 2)
- CASP1 (caspase 1)
- FASTKD5 (FASTK mitochondrial RNA regulator 5)
- PPP1R14B (protein phosphatase 1 regulatory inhibitor subunit 14B)
- NPHS1 (NPHS1 adhesion molecule, nephrin)
- MBNL1 (muscleblind like splicing regulator 1)
- LOC100508797
- HSPG2 (heparan sulfate proteoglycan 2)
- IDUA (alpha-L-iduronidase)
- RPAIN (RPA interacting protein)
- LAMB4 (laminin subunit beta 4)
- EIF4B (eukaryotic translation initiation factor 4B)
- SLC26A1 (solute carrier family 26 member 1)
- ZRSR2 (zinc finger CCCH-type, RNA binding motif and serine/arginine rich 2)
- AAK1 (AP2 associated kinase 1)
- ACTL7A (actin like 7A)
- ATF1 (activating transcription factor 1)
- RPIA (ribose 5-phosphate isomerase A)
- MAPK14 (mitogen-activated protein kinase 14)
- TBX10 (T-box transcription factor 10)
- ITSN1 (intersectin 1)
- HTR5A (5-hydroxytryptamine receptor 5A)
- CXCR5 (C-X-C motif chemokine receptor 5)
- ZSCAN12 (zinc finger and SCAN domain containing 12)
- ITCH (itchy E3 ubiquitin protein ligase)
- TGFBR2 (transforming growth factor beta receptor 2)
- RAD50 (RAD50 double strand break repair protein)
- NRXN3 (neurexin 3)

Down-regulated or lower (77):
ADCY2, ADGRE5, ADH5, AKT1, AKTIP, AOPEP, ARHGAP25, ARID5B, ATP2A3, ATP2C1, BABAM2, BLNK, BLOC1S1, BNC2, BORA, C11orf71, CALM1, CASS4, CCDC33, CCDC40, CCL5, CD7, CENPC, CENPM, CEP135,
CEP83, CHD7, CHIC2, CNOT6, COL8A1, COQ8A, CORO2B, CRB1, CREBBP, CRIPT, CSGALNACT2, CSNK2A1, CSPG4, CYP2A7, DBH, DCP1A, DDX3X, DEPDC5, DHRS12, DHRS2, DOK4, E2F4, EAF2, EGFR, EHMT1,
EML3, ESRRA, EXOC7, FBXW4P1, GH1, GULP1, HESX1, KDELR2, KHDC4, MAPKAPK2, MELK, MYL9, NMT1, PRCP, PTK2B, REX1BD, RHOV, SHB, SUGCT, TLE1, TMED10, TMEM258, TMEM267, TOR4A, TP53BP1,
WIPI1, XBP1
